Organism: Homo sapiens
Source: Harmonizome dataset LINCS L1000 CMAP Signatures of Differentially Expressed Genes for Small Molecules
Set type: small molecule perturbation
Association: gene-small molecule associations by differential expression of gene following small molecule perturbation
Measurement: gene expression by L1000 assay

Increased expression (250):
1060P11.3 ABCC3 ABCG1 ABLIM1 ADAMTS5 ADRB2 AGR2 AGTR1 AHNAK AKT3 ALCAM ALDH5A1 AMIGO2 ANK3 ANXA4 ANXA5 APLP2 ARHGEF12 ATP9A AZGP1 BEX1 BEX3 BHLHE41 BRD2 BTG1
CAMK2N1 CAMLG CAST CAV1 CAVIN2 CCDC92 CCL5 CCNG2 CD302 CD44 CD55 CD59 CDIPT CDK19 CDKN1C CDKN2A CHST2 CLEC7A CLU COBL COL4A1 COL4A2 COL4A5 COL5A2 COL7A1
CPD CREBL2 CST1 CTSB CUX1 CX3CR1 CYBA CYTH1 DAPK1 DCLK1 DDX17 DDX3Y DEPP1 DEPTOR DKK3 DNAJB2 DOCK9 DPP4 DST DUSP4 DUSP6 EFEMP1 EFNA1 EGFR EGR2
EIF4B EML3 ERBB2 ESD F5 FABP4 FAXDC2 FBN1 FILIP1L FLNB FN1 FOSB FOXO4 GAA GABARAPL1 GADD45B GALC GALNT11 GOLGA8A GOLGA8B GOLGA8H GOLGB1 GPER1 GRN GSE1
GSN HBP1 HDAC6 HEBP1 HGSNAT HLA-DPA1 HLA-E HOPX HSD17B11 IFI6 IFITM1 IGBP1 IGFBP7 IKZF1 IRS1 IRS2 ITGA3 ITGAV ITPR3 JAG1 KDM5D KIZ KLHL21 KRT17 KRT7
KRT8 LAMB1 LDOC1 LETMD1 LGALS2 LGALS8 LOXL2 LTA4H LTBP3 LTF LXN LYPD3 MAF MAFF MAGED1 MAGED2 MAN2A1 MAOA MET MINDY1 MTMR11 MX2 MYLK MYO6 MYOF
MYRF MZF1 N4BP2L2 NBR1 NEDD9 NINL NKX3-1 NMT2 NNMT NOP53 NPEPL1 NT5E NUAK1 OBSL1 OGT P2RX4 P4HTM PAM PAWR PBXIP1 PCMTD2 PDGFD PDZK1IP1 PIEZO2 PIK3IP1
PINK1 PLS3 PODXL POLD4 POLR1D POSTN PROS1 PSAP PTN PXDN QARS QPCT R3HDM4 RAB40B RALGDS RARRES1 RASGRP1 RBP1 RELB RNASE4 RPL28 RPL31 RSRP1 SAMD4A SAT1
SERPINB9 SERPINE1 SFTPA2 SFTPB SH3BGRL SIDT2 SLC12A2 SLC1A1 SLC4A4 SMAD3 SNCA SNHG32 SORL1 SOX4 SPATA20 SPOCK1 STOM STX1A SULF1 SYT1 TACSTD2 TCEA2 TCF25 TCN1 TFF1
TFPI TGM2 TIMP1 TIMP3 TIPARP TMC5 TMSB15A TNFAIP2 TNFSF10 TNKS TP53 TPM1 TPP1 TRAPPC6A TRIM22 TRIM8 TSPAN8 TXNIP VAT1 VWF WIPI1 WNK1 YPEL5 ZNF185 ZNF277

Decreased expression (199):
CENPU, DBF4, RANBP1, EIF1AX, GRWD1, PRKCB, CTSZ, MARS1, COL1A2, FABP7, PITX1, STEAP1, NET1, PDGFRA, LCN2, CSTA, MRPL13, LUM, ALOX5, UCHL3, DBI, TUBG1, ANP32E, PSPH, CXCL5,
PCP4, MCM6, TOMM34, SPINK5, SLPI, ORC6, C7, RAD51, TMEM158, ALDOA, CCP110, PROM1, GINS1, FABP1, DPM1, ZWINT, LMO4, MAPK13, CDC20, IL1RN, HSPH1, CXCL8, MFAP4, LYZ, DSCC1,
PTGDS, AURKA, PBK, CA2, KRT13, POLE3, PRIM1, IL13RA2, CCND3, MEIS2, PDSS1, MRPL35, RAD51C, SFN, SLC7A11, CCL2, FEN1, IGHM, TSPAN13, PHGDH, PMAIP1, BUB1, EXO1, IDI1, CDC6,
PNO1, KAZN, HSPA14, S100A8, PLK4, POLG2, BIRC5, SHCBP1, XIST, BRCA1, AK1, YKT6, SCGB1D2, CEACAM1, STRA13, MYBL2, MALL, CDC45, RUBCNL, BAG2, DSC2, VRK1, PIR, MCM10, BTG3,
GREM1, OIP5, GINS2, UCHL5, TXNDC9, CDCA3, WT1, TFRC, PCCA, GINS3, WDR77, CEMIP, MCM4, KRT5, RGS1, TCL1A, UGCG, RPA3, TSPAN4, HAT1, TRIP13, ASNS, IGL, PFN2, SRSF3,
CDC7, POLE2, TIPIN, RRM2, GCLM, ATF3, RFC3, S100A9, KIF14, DHFR, FGFBP1, FKBP14, CDK1, UCHL1, COL3A1, PDE4B, CENPN, CDC25A, NEK2, CSRP2, ZBTB18, CKAP4, NDC1, ASF1B, EIF4EBP1,
PSMD12, MRPS30, LRIG1, NEIL3, CD24, ECM1, MCAM, NCAPG, ELN, PSAT1, CXCL1, MMP12, PHLDA1, CXCL9, CEP15, PLP1, RFC2, DHCR24, SRM, ATAD2, MAL, ADIRF, TOB1, LAMP5, HMGCS1,
DTL, LEF1, TK1, SPC25, RAD51AP1, RFC5, PDZK1, GPM6B, MCM5, ODC1, POLR3K, CDKN3, SKP2, CCNA2, NIBAN1, SNRNP25, KRT4, CYCS, MAD2L1, SRSF10, CXCL14, LMNB1, TARP, GMNN

Set: BRD-K02708799_GSK-1059615_A549_24_h_3.33_um
